Organism: Homo sapiens
Source: Harmonizome dataset Tahoe Therapeutics Tahoe 100M Perturbation Atlas
Set type: drug perturbation
Association: gene-drug perturbation associations by differential expression of gene following drug perturbation
Measurement: gene expression by RNA-seq

Increased expression (100):
TXNRD1, ASPH, ADAM17, NAMPT, TOP1, GSK3B, RNF145, UBA6, GCLC, ADGRF1, KDM6A, GPAT3, NCKAP1, PTPN12, ADAM9, NUP58, MED13L, PDLIM5, ATP13A3, LAMC2, RAP1B, TFG, GLS2, NFE2L2, LRP1B,
CAPZA2, FNDC3B, SLMAP, TSC22D2, CYP24A1, CES1, SLC7A11, SMAD3, RAB10, MSN, CYP1B1, NDUFV2, RCOR1, ITGB1, PTK2, UVRAG, ZFAND6, LMO7, ARHGEF12, ACTR3, CTNNA1, PDIA6, SMURF1, TM9SF3, ZFAND3,
STRN3, ANKRD11, PUM2, AKAP13, PTEN, KMT2E, SIPA1L1, NFKB1, THSD4, PTPRJ, PPP3R1, OGT, CCNL1, CARD16, ZFC3H1, ARL8B, RAD23B, CUL3, NFAT5, PCBP2, WAC, MYOF, NPAS2, PPP6R3, HYOU1,
NRIP1, MYO5B, TJP1, DYRK1A, TBK1, DHX15, CPEB2, MBOAT2, ANXA5, BRWD1, SETD5, TENT2, TIPARP, NR3C1, POTEF, ARRDC3, AP1G1, ITCH, USP3, AGFG1, PPP4R1, ABTB2, TM9SF2, RFFL, RASA2

Decreased expression (100):
- GAPDH (glyceraldehyde-3-phosphate dehydrogenase)
- TMSB10 (thymosin beta 10)
- TPT1 (tumor protein, translationally-controlled 1)
- MT2A (metallothionein 2A)
- ERO1A (endoplasmic reticulum oxidoreductase 1 alpha)
- PTMA (prothymosin alpha)
- RPLP1 (ribosomal protein lateral stalk subunit P1)
- RPL35A (ribosomal protein L35a)
- RPS3 (ribosomal protein S3)
- LOC112694756 (uncharaterized LOC112694756)
- NDRG1 (N-myc downstream regulated 1)
- RPS8 (ribosomal protein S8)
- H1-0 (H1.0 linker histone)
- RPL34 (ribosomal protein L34)
- SEC61G (SEC61 translocon subunit gamma)
- RPS24 (ribosomal protein S24)
- HDLBP (high density lipoprotein binding protein)
- EIF1 (eukaryotic translation initiation factor 1)
- FTL (ferritin light chain)
- RPS25 (ribosomal protein S25)
- S100A10 (S100 calcium binding protein A10)
- STC1 (stanniocalcin 1)
- ANXA2 (annexin A2)
- CD55 (CD55 molecule (Cromer blood group))
- BTG1 (BTG anti-proliferation factor 1)
- SLC9D1 (solute carrier family 9 member D1)
- CANX (calnexin)
- SLC25A37 (solute carrier family 25 member 37)
- AGO2 (argonaute RISC catalytic component 2)
- TMTC2 (transmembrane O-mannosyltransferase targeting cadherins 2)
- SEMA4B (semaphorin 4B)
- PPFIA1 (PPFI scaffold protein A1)
- RPL37A (ribosomal protein L37a)
- ACTG1 (actin gamma 1)
- RPLP0 (ribosomal protein lateral stalk subunit P0)
- CAV1 (caveolin 1)
- MYL12A (myosin light chain 12A)
- HSPA5 (heat shock protein family A (Hsp70) member 5)
- TBC1D22A (TBC1 domain family member 22A)
- COXFA4L3 (cytochrome c oxidase associated subunit FA4L3)
- EMP1 (epithelial membrane protein 1)
- RPS27A (ribosomal protein S27a)
- MXI1 (MAX interactor 1, dimerization protein)
- STAT1 (signal transducer and activator of transcription 1)
- LAMB3 (laminin subunit beta 3)
- ANKHD1 (ankyrin repeat and KH domain containing 1)
- ENO1 (enolase 1)
- HLA-B (major histocompatibility complex, class I, B)
- RPS29 (ribosomal protein S29)
- DOCK5 (dedicator of cytokinesis 5)
- EGR1 (early growth response 1)
- GOLGB1 (golgin B1)
- RACK1 (receptor for activated C kinase 1)
- EGLN3 (egl-9 family hypoxia inducible factor 3)
- GM2A (ganglioside GM2 activator)
- UBC (ubiquitin C)
- GPRC5A (G protein-coupled receptor class C group 5 member A)
- ATP1B1 (ATPase Na+/K+ transporting subunit beta 1)
- PDE4D (phosphodiesterase 4D)
- MKNK2 (MAPK interacting serine/threonine kinase 2)
- RPL31 (ribosomal protein L31)
- ARIH1 (ariadne RBR E3 ubiquitin protein ligase 1)
- DDX17 (DEAD-box helicase 17)
- PTGS2 (prostaglandin-endoperoxide synthase 2)
- RPL19 (ribosomal protein L19)
- RPL8 (ribosomal protein L8)
- ABLIM1 (actin binding LIM protein 1)
- MT1X (metallothionein 1X)
- RPL12 (ribosomal protein L12)
- PABPC1 (poly(A) binding protein cytoplasmic 1)
- GNAS (GNAS complex locus)
- B2M (beta-2-microglobulin)
- ARL6IP1 (ARL6 interacting reticulophagy regulator 1)
- RPL11 (ribosomal protein L11)
- KDM3A (lysine demethylase 3A)
- NSUN6 (NOP2/Sun RNA methyltransferase 6)
- MORF4L2 (mortality factor 4 like 2)
- INTS6 (integrator complex subunit 6)
- RPS19 (ribosomal protein S19)
- ARF1 (ARF GTPase 1)
- S100P (S100 calcium binding protein P)
- IER3 (immediate early response 3)
- CALM1 (calmodulin 1)
- RPL7 (ribosomal protein L7)
- CCNI (cyclin I)
- RPL30 (ribosomal protein L30)
- RPS21 (ribosomal protein S21)
- LAMA4 (laminin subunit alpha 4)
- RPS23 (ribosomal protein S23)
- HBP1 (HMG-box transcription factor 1)
- MKI67 (marker of proliferation Ki-67)
- SCD (stearoyl-CoA desaturase)
- AHNAK (AHNAK nucleoprotein)
- CSTB (cystatin B)
- EYA2 (EYA transcriptional coactivator and phosphatase 2)
- FAM13A (family with sequence similarity 13 member A)
- NR4A2 (nuclear receptor subfamily 4 group A member 2)
- RPL23 (ribosomal protein L23)
- RPL37 (ribosomal protein L37)
- DSCAM (DS cell adhesion molecule)

Set: Menadione_NCI-H1573
Menadione perturbation in NCI-H1573 cell line (Tahoe Therapeutics)
